Organism: Homo sapiens
Source: Harmonizome dataset LINCS L1000 CMAP Signatures of Differentially Expressed Genes for Small Molecules
Set type: small molecule perturbation
Association: gene-small molecule associations by differential expression of gene following small molecule perturbation
Measurement: gene expression by L1000 assay

Increased expression (63):
SORL1 LCN2 CPD TRIM2 CEMIP KIT GATA6 NPEPL1 ALDH1A3 KCTD12 SLC38A1 FGFR3 ST6GALNAC2 SDC2 S100P IL1R2 PDGFRA SRRM2 RGCC RCBTB2 PEG10 BPIFA1 XIST COL9A3 WFDC2
BCAS1 STS MMP12 COLEC12 CES1 1060P11.3 ASS1 HLA-DQA1 SNX7 STON1 CHST15 CORO1A MUC5B CCL20 IL1R1 CEP57 PAEP PLLP COL16A1 COL5A1 WNT5A BPTF CALM3 MUC4 MDK
IDH2 GASK1B IGFBP4 ANKRD36B ISLR KLF4 EXPH5 KRT15 ACD HMGB3 UCP2 COL9A2 MAMLD1

Decreased expression (48):
- MT1H (metallothionein 1H)
- RND3 (Rho family GTPase 3)
- NPY1R (neuropeptide Y receptor Y1)
- ANXA3 (annexin A3)
- DNAJA3 (DnaJ heat shock protein family (Hsp40) member A3)
- ALCAM (activated leukocyte cell adhesion molecule)
- CRYAB (crystallin alpha B)
- GPM6B (glycoprotein M6B)
- VCAM1 (vascular cell adhesion molecule 1)
- PAWR (pro-apoptotic WT1 regulator)
- SKAP2 (src kinase associated phosphoprotein 2)
- BACE2 (beta-secretase 2)
- SLC4A4 (solute carrier family 4 member 4)
- ATP2B1 (ATPase plasma membrane Ca2+ transporting 1)
- PRPF4 (pre-mRNA splicing tri-snRNP complex factor PRPF4)
- PDGFC (platelet derived growth factor C)
- DHRS7 (dehydrogenase/reductase 7)
- CSRP2 (cysteine and glycine rich protein 2)
- SAP30 (Sin3A associated protein 30)
- CORO1C (coronin 1C)
- CYB5A (cytochrome b5 type A)
- KRT17 (keratin 17)
- EIF5A (eukaryotic translation initiation factor 5A)
- LTF (lactotransferrin)
- NETO2 (neuropilin and tolloid like 2)
- BST2 (bone marrow stromal cell antigen 2)
- ZNF274 (zinc finger protein 274)
- TMEM47 (transmembrane protein 47)
- CA2 (carbonic anhydrase 2)
- HMG20B (high mobility group 20B)
- MCAM (melanoma cell adhesion molecule)
- TPD52L1 (TPD52 like 1)
- TNC (tenascin C)
- LSM5 (LSM5 homolog, U6 small nuclear RNA and mRNA degradation associated)
- MOK (MOK protein kinase)
- HBB (hemoglobin subunit beta)
- NUP62 (nucleoporin 62)
- ACTN1 (actinin alpha 1)
- SLC39A6 (solute carrier family 39 member 6)
- CXCL14 (C-X-C motif chemokine ligand 14)
- CD47 (CD47 molecule)
- DUSP5 (dual specificity phosphatase 5)
- FLNA (filamin A)
- HBD (hemoglobin subunit delta)
- AK4 (adenylate kinase 4)
- POLR3G (RNA polymerase III subunit G)
- NNMT (nicotinamide N-methyltransferase)
- JMJD6 (jumonji domain containing 6, arginine demethylase and lysine hydroxylase)

Gene list: BRD-A90451247_KU-60019_HA1E_24_h_0.04_um
